Organism: Homo sapiens
Source: Harmonizome dataset Tahoe Therapeutics Tahoe 100M Perturbation Atlas
Set type: drug perturbation
Association: gene-drug perturbation associations by differential expression of gene following drug perturbation
Measurement: gene expression by RNA-seq

Increased expression (100):
MT2A, DDIT4, HILPDA, HSP90AB1, FN1, ENO1, EGLN1, VIM, HSP90B1, RPS12, ERO1A, NAMPT, ESYT2, RPS3, SERPINA3, PDIA4, LEF1, KMT2C, KMT2E, ARL6IP1, BHLHE40, FOSL1, NUP58, UBR5, KDM5B,
GPRC5A, A2M, RNF145, NFAT5, ADM, RPL36, IL1RAP, LDHA, TMEM178B, PDIA3, BNIP3L, TANC1, RNMT, RPLP2, PTMA, PRELID2, CDC73, SRSF11, SLC2A3, WWP2, PHF21A, RPS8, ARRDC3, LOC112694756, SLMAP,
GOLGA4, NFE2L1, RPL26, HIF1A, TNPO3, CD109, ZNF292, COG5, EIF4G2, RPL19, RPS16, CHSY1, CABIN1, FBXO32, DICER1, TENT5A, UBA6, NPM1, RPL37A, AFDN, HIVEP2, IFRD1, WDR45B, RACK1, RPS2,
RPS27, PPFIBP1, SRRM1, HMGB2, ERRFI1, TPR, SEMA4B, NCOA7, FTL, MLEC, SRRM2, HYOU1, FAM13A, YBX1, BRD2, IFITM2, AHR, FTH1, TAF1D, DHRS3, SPIRE1, SEM1, MIMS1, BZW1, BIRC6

Decreased expression (100):
GAPDH, IMMP2L, MAGI2, FMN1, NLGN1, GPC6, IGFBP5, ACTG1, ASPH, HLA-B, MDGA2, IGFBP3, AKAP12, VGF, FRMD4A, PITPNC1, PTK2, NPAS2, DCT, COL19A1, CALD1, ITPR1, EHBP1, SCFD2, DCBLD2,
TMTC2, TBC1D22A, CUX1, NAV3, PTPRD, FBXL7, ITGB3, CTTNBP2, CDK14, RBMS3, CENPF, PCDH7, ZNF704, LINGO2, TRIM2, MTHFD1L, DST, TMEM158, CALU, ARPC2, AHNAK, TM4SF1, CD63, MACROD2, NAALADL2,
MARCKS, UBC, LAMB1, NUCKS1, S100A10, RAD51B, MKLN1, MYO10, MMP16, TULP4, ZMYND8, LRMDA, HMGA2, PLCB1, GHR, DIAPH2, PTCHD4, KIRREL1, CCND1, GSK3B, CPED1, FHIT, CADM1, HMCN1, LY6E,
TAX1BP1, KDM2A, SCD, MCTP1, INSIG1, IFI16, SOX5, PDE10A, VCL, POTEF, MFSD12, ZNF638, MICAL3, ARFGEF3, PPFIA4, TANC2, ANKRD12, FUS, BACE2, KCNQ5, ATF6, TMEM123, NAV1, TAGLN2, SUPT3H

Gene set: Tetracycline (hydrochloride)_C32
Tetracycline (hydrochloride) perturbation in C32 cell line (Tahoe Therapeutics)
